# 17beta-estradiol_mouse_ovarian cancer cells_GSE45271_ligand:94

Organism: Mus musculus
Source: Enrichr library Ligand Perturbations from GEO
Set type: genes differentially expressed after treatment with a ligand
Resource: http://www.ncbi.nlm.nih.gov/geo/

Up-regulated or higher (289):
A2m, Doc2b, Usp3, Adgrf4, Trim2, 4930523C07Rik, Aldh3a1, Soat1, Ltbp1, Fosl2, Scara3, Errfi1, Nrn1, Stk32a, Parp1, Med10, D630039A03Rik, Fzd2, Dkk2, Cyfip2, Kcnk1, Tlcd1, Papln, Inhba, Slc12a2,
Serpine2, Kcnk5, Tubb3, Ankrd44, Aff2, Pim1, Pank3, Gramd1b, Ggt5, Tlnrd1, Aldh1a2, Socs2, Gpx3, Ptpn5, Twist2, Fetub, Sprr1a, Elmo1, Dusp6, Dpysl3, Bmper, Atp1b2, Rhox10, Tmem45a, Fgf16,
Usp17ld, Me1, Frzb, Morrbid, Tnnc1, Slc35f1, Fbxo31, Mboat2, Chst11, Got1, Pla2g4a, Tuba8, Inhbb, Glis3, Slc16a12, Epdr1, Gpam, Obsl1, Tcf4, Dusp4, AU021092, Aebp1, Popdc1, B4galt5, Cdkn1a,
Rmnd5b, Pcp4l1, Ctla2b, Bpifc, Pdk4, Bmp2, Col4a1, Cyp11a1, Lmcd1, Mob3b, Nphs2, Tiparp, Htra1, Papss1, Slc25a30, Gadd45g, Ppm1k, Hsd3b1, C1qtnf7, Slco3a1, Hoxd8, Crispld2, Zswim7, Rbpms2, Ammecr1,
Spmip5, Fgf7, Pcolce, Ier3, Cela3b, St6gal1, Gata4, Entrep1, Ctsl, Slc14a1, Padi2, Tubg1, Chrdl2, Adhfe1, Phlda1, Serinc5, St3gal5, Cyp7b1, Agtr2, Ctla2a, Scg5, Prxl2a, Rdh10, Galnt16, Mmp9,
Stc2, Lgr6, Tmt1a3, Myl7, Has2, LHFP, Greb1l, Sesn3, Sfrp4, Foxo1, Chchd10, Znhit6, A4galt, Lipg, Hoxd10, Ccnjl, Esm1, Nt5e, Saa3, Tmem86a, Fdft1, Mfsd2a, Trpc4, Rerg, Stambpl1,
Tmtc2, Nr5a1, Epb41l3, Ppfibp1, Aldh1a7, Ednra, Plau, Tagap, Thbs2, Greb1, Slc40a1, Sgk1, Cfap161, Prune2, Jam2, Vegfa, Srgap1, Fam169a, Slc38a5, Col4a2, Enpp2, Qrfprl, Lepr, Gsta3, Hoxd11,
Sos2, Acsl4, Fgf9, G6pdx, Cyp26a1, Cfap69, Bnip3, Pgr, Trib2, Ankrd1, Bhlhe40, Ngfr, Map2k1, Acsbg1, Tmem59l, Lss, Tnfaip8l3, Plk2, Cryl1, Fbxo32, Rln1, Inha, Steap1, Akr1cl, Rasgrp1,
Zbtb8b, Galnt13, Tmem255a, Idh1, Wfdc6a, Taf4b, Lgi2, Shroom3, Tacc1, Adam12, Phyhip, Gdpd3, Fdxr, Ptgs2, Enpp1, Aldoc, Akr1c18, Gja1, Cdh2, Scube1, Clu, Btbd3, Pnliprp1, Thsd4, Osr2,
Adm, Hsd3b6, Igf1, Pnliprp2, Ccl2, Kctd14, Amhr2, Lamc2, Slco5a1, Hoxd13, Sccpdh, Myh14, Pknox2, Zfp52, Fam110c, Mgarp, Spock3, Phactr1, Trim63, Nr0b2, Rasd1, Nt5dc2, Rarres1, Cd44, Ampd3,
Emb, Arg1, Garem1, Etv6, Ndnf, Tstd2, Apol9b, Trpc6, Colgalt2, Ermp1, Arhgef3, Vldlr, Rbpms, Ldlr, Slc30a4, Itga2, E2f6, Nrp1, Mreg, Slc25a13, Zfand4, Rhd, Arhgap42, Rasgrp3, Mro,
Pfn2, Fdx1, Enpp3, Kdr, Ankrd46, Pde7b, Prss35, Mark1, Bmp6, Gjb2, Epb41, Chrnb1, Clybl, Akr1c14

Down-regulated or lower (311):
Stom, Cpq, Itgbl1, Zfp521, Ca3, Ptprd, Rarres2, Prelp, Fut2, Cmbl, Cps1, Rassf2, Cds1, Apod, Tff3, Naaladl1, Gria4, Reg3g, Prkd1, Nckap1l, Cyria, Pcdh15, Krt14, Adgre1, Perp,
Lum, Slco2b1, H2-Eb1, Cftr, Cd53, Slc7a7, Mgam, Pigr, Tmem47, Dctn6, Laptm5, Tgfb3, Sv2a, Plxna4, Ctss, Pcdh19, Mpp1, Cd72, Mrc1, Vcam1, Ptprj, Rhou, Alcam, AW112010, Gm7609,
Alas2, Igfbp6, Mafb, Grm3, Clec11a, Timp3, Il18, Fbln5, Tpsab1, Cldn15, Cdkn1c, Samd9l, Mpeg1, Krt7, Fyb1, Lurap1l, Prr15l, Defa35, Egfl6, Fmo2, AIM1, Cdc50b, Maob, Pde3a, Defa24,
Gpc6, Efemp1, Nkain4, Cd48, Cald1, Msln, Chst4, Abcg1, H2-Ea, Ano1, Itm2a, Hpgds, Sp110, Elavl2, Cdh1, Defa25, Tmem54, Ms4a6b, Ppp2r2b, Abi3bp, Stk26, Dlk1, H2-Ab1, Pkhd1l1, Mylip,
Serpinb5, Id2, Wfdc17, Zcwpw1, Fam180a, Rspo1, Serpinb1a, Naip5, Dnajc6, Defa-rs2, Ltbp4, Apobec1, Stk17b, Sdc3, Tmtc1, Gucy1a2, Defa23, Cd36, Ptprz1, Rhpn2, Guca2a, Lrp2, Fabp2, Ptgs1, Cmah,
Xpnpep2, Rps6ka6, Prrg3, Ptk2b, Ptprc, Apoe, Apob, Ace2, Itprid2, Man1a, Esrp1, Tspan2, Myo1d, Loxl1, Tlr7, Cxcr4, Defa17, Gm5431, Ceacam1, Mcpt4, Unc93b1, Sema3d, Pgap1, Smpd3, Cdh17,
Cd93, Kcnab1, Sp100, App, Lcp1, Ifi44l, Myoc, Fabp4, Krt19, Epb41l4a, Rnasel, Col18a1, Zfp532, Reg3b, Apoa1, Il10ra, Tifa, Gpr65, Tpbgl, Boc, Cd74, Ms4a7, Gpm6a, Tfpi, Neto1,
Bcam, Lmo2, Casq1, Adap2, Fcgr2b, Slc39a4, Lgals6, Lgals2, Pcnx2, Itga3, Col3a1, Xdh, Apoc2, C3ar1, Pltp, Clec4n, Wnt2b, Lrrn4, Dgat2, Cfd, Prr15, Fmod, Myo1a, Eln, Ly86,
Mep1b, Csf1r, Cldn1, Neurl3, Epcam, Marcks, Bst1, AI747448, Slit2, Ces2c, Pla2g2a, Rgs5, Abca1, Cyp2e1, Smtnl2, Ifi44, Upk1b, Ppfibp2, Syt9, H2-Aa, Tcim, Efnb1, Anpep, Cd82, Dpp4,
Tent5c, Sulf1, Sox6, Met, Megf6, Cdon, Pik3ap1, Cd200, Alad, Svep1, Gnb4, Guca2b, Dpt, P2ry13, Sgce, Il33, Pld4, Ctsc, C1qc, Islr, Ugt2b34, Tspan8, Bgn, Rbms3, Cd24a,
Ablim1, Crip1, Ms4a4a, Slc4a4, Vegfd, Tnfsf10, C1qa, Arrb1, Myo1f, Tgm2, Dab2, Dsp, Dmbt1, Anxa1, Cpa3, Ccl8, Clec4a1, Pdpn, Iqgap2, Cybb, Lyz2, Sis, Hbb-b1, Podn, Tmsb4x,
Cyth4, B4galt6, Stab1, Tpsb2, Gcnt1, Selenop, Upk3b, Lyz1, Clec7a, Bnc1, Tnfrsf1b, Mpzl2, Sema3c, Tm4sf5, Nsmaf, Kank1, Col12a1, Muc17, Csprs, C1qb, Hba-a1, Ces2e, Podxl, Gbp11, Casp1,
Sertad4, Gbp4, Krt17, Myrf, Pld1, Pvalb, Stk39, Hpgd, Nxph1, B4galnt2, Gpc3

Study: GSE45271
